# BRD-K44100512_KIN001-043_BT20_24_h_3.33_um

Organism: Homo sapiens
Source: Harmonizome dataset LINCS L1000 CMAP Signatures of Differentially Expressed Genes for Small Molecules
Set type: small molecule perturbation
Association: gene-small molecule associations by differential expression of gene following small molecule perturbation
Measurement: gene expression by L1000 assay

Increased expression (92):
- 1060P11.3
- ADD3 (adducin 3)
- AKR1B10 (aldo-keto reductase family 1 member B10)
- AKR1C1 (aldo-keto reductase family 1 member C1)
- AKR1C2 (aldo-keto reductase family 1 member C2)
- AKR1C3 (aldo-keto reductase family 1 member C3)
- ALDH3A1 (aldehyde dehydrogenase 3 family member A1)
- ALG5 (ALG5 dolichyl-phosphate beta-glucosyltransferase)
- ALOX5 (arachidonate 5-lipoxygenase)
- ALOX5AP (arachidonate 5-lipoxygenase activating protein)
- AREG (amphiregulin)
- ARL4C (ARF like GTPase 4C)
- ASNS (asparagine synthetase (glutamine-hydrolyzing))
- BCL2A1 (BCL2 related protein A1)
- BTG3 (BTG anti-proliferation factor 3)
- CCN3 (cellular communication network factor 3)
- CD52 (CD52 molecule)
- CLIC5 (CLIC family member 5)
- CXCL13 (C-X-C motif chemokine ligand 13)
- CXCL5 (C-X-C motif chemokine ligand 5)
- CXCL8 (C-X-C motif chemokine ligand 8)
- CYP1B1 (cytochrome P450 family 1 subfamily B member 1)
- DACH1 (dachshund family transcription factor 1)
- DCBLD2 (discoidin, CUB and LCCL domain containing 2)
- DDIT4 (DNA damage inducible transcript 4)
- DDX21 (DExD-box helicase 21)
- DHRS2 (dehydrogenase/reductase 2)
- DKC1 (dyskerin pseudouridine synthase 1)
- ECM1 (extracellular matrix protein 1)
- EPHX1 (epoxide hydrolase 1)
- ERAP2 (endoplasmic reticulum aminopeptidase 2)
- EREG (epiregulin)
- FAH (fumarylacetoacetate hydrolase)
- FOSL1 (FOS like 1, AP-1 transcription factor subunit)
- GARS1 (glycyl-tRNA synthetase 1)
- GDF15 (growth differentiation factor 15)
- GPI (glucose-6-phosphate isomerase)
- GPX2 (glutathione peroxidase 2)
- GRB10 (growth factor receptor bound protein 10)
- GRIA2 (glutamate ionotropic receptor AMPA type subunit 2)
- HBEGF (heparin binding EGF like growth factor)
- HSPD1 (heat shock protein family D (Hsp60) member 1)
- IER3 (immediate early response 3)
- IGFBP2 (insulin like growth factor binding protein 2)
- KAZN (kazrin, periplakin interacting protein)
- KLK10 (kallikrein related peptidase 10)
- KLK11 (kallikrein related peptidase 11)
- LCP1 (lymphocyte cytosolic protein 1)
- LDLR (low density lipoprotein receptor)
- LIF (LIF interleukin 6 family cytokine)
- LTF (lactotransferrin)
- MAL (mal, T cell differentiation protein (MAL blood group))
- MAP1B (microtubule associated protein 1B)
- MBP (myelin basic protein)
- MCOLN1 (mucolipin TRP cation channel 1)
- MMP7 (matrix metallopeptidase 7)
- MYH11 (myosin heavy chain 11)
- NME1 (NME/NM23 nucleoside diphosphate kinase 1)
- NR2F1 (nuclear receptor subfamily 2 group F member 1)
- NTRK2 (neurotrophic receptor tyrosine kinase 2)
- OLFM4 (olfactomedin 4)
- PGD (phosphogluconate dehydrogenase)
- PHLDA1 (pleckstrin homology like domain family A member 1)
- PLAUR (plasminogen activator, urokinase receptor)
- PPA1 (inorganic pyrophosphatase 1)
- PPIF (peptidylprolyl isomerase F)
- PSAT1 (phosphoserine aminotransferase 1)
- PYCR1 (pyrroline-5-carboxylate reductase 1)
- RAP1GAP (RAP1 GTPase activating protein)
- RNASE1 (ribonuclease A family member 1, pancreatic)
- RPIA (ribose 5-phosphate isomerase A)
- RRAGD (Ras related GTP binding D)
- RRBP1 (ribosome binding protein 1)
- SFTPA2 (surfactant protein A2)
- SFTPB (surfactant protein B)
- SLC7A11 (solute carrier family 7 member 11)
- SLPI (secretory leukocyte peptidase inhibitor)
- SNAP25 (synaptosome associated protein 25)
- SRGN (serglycin)
- TARS1 (threonyl-tRNA synthetase 1)
- TM4SF1 (transmembrane 4 L six family member 1)
- TMEM100 (transmembrane protein 100)
- TMEM158 (transmembrane protein 158)
- TNPO1 (transportin 1)
- TREM1 (triggering receptor expressed on myeloid cells 1)
- TSPAN7 (tetraspanin 7)
- TSPAN8 (tetraspanin 8)
- TTC3 (tetratricopeptide repeat domain 3)
- UCHL3 (ubiquitin C-terminal hydrolase L3)
- UGDH (UDP-glucose 6-dehydrogenase)
- VEGFA (vascular endothelial growth factor A)
- ZDHHC6 (zDHHC palmitoyltransferase 6)

Decreased expression (127):
ABAT, ACTC1, ADAM10, ADCY9, ADGRG6, ANXA9, ARHGAP29, ATP1B1, ATP2A3, BAMBI, BCHE, BCL6, CCN2, CCNG2, CD200, CDKN1C, CITED2, COL1A1, COL3A1, COL5A2, COL9A2, CRABP1, CSRP1, CSRP2, CTDSP2,
DAAM1, DKK3, DUSP1, EAPP, EFEMP1, EFNA1, EFNB3, EPHA3, FBN1, FCGBP, FGFR3, FILIP1L, FN1, FZD2, GADD45B, GAS1, GATA3, GATM, GLUL, GM2A, GPR161, H1-10, H2AX, H4C3, HBP1,
HMGN3, HOXC10, HSPA2, HSPB1, ID1, ID3, IDH2, IFITM2, IGF1R, IGFBP7, INHBB, ITM2A, KLHDC2, LGALS1, LHX2, LTBP1, MARCKS, MB, MBNL2, MCAM, MFAP2, MMP9, MPDZ, MT1E, MT1F,
MT1G, MT1H, MT1HL1, MT1X, MTSS1, MTUS1, NAV2, NEDD9, NNMT, NXN, OSR2, PBXIP1, PDCD4, PDGFA, PEG10, PIK3IP1, PNRC1, PROM1, PRSS23, PSIP1, PTCH1, PXDN, RAB31, RFX5, RGCC,
RGS2, RRAS2, SALL2, SAMD4A, SCPEP1, SGK1, SLC38A2, SNX10, SOX4, ST6GAL1, STMN1, STON1, SYNGR3, TCF7L1, TGFBI, TIMP2, TMEFF1, TMEM45A, TMEM50A, TMSB15A, TMT1A, TNFSF10, TPM1, TUBA1A, VNN1,
WDTC1, YPEL5
